# TCEAL5

Organism: Homo sapiens
Source: CM4AI KOLF21J CRISPRi Gene Perturbation Atlas, Harmonizome

Up-regulated genes (263):
ABCA4, ABCA8, ACADVL, ACAN, ACE2, ACER1, ACSM1, ADGB, ADORA3, AGXT2, AHSA1, AKR7A2, ALG10B, ALOXE3, AMER2, ANGPTL5, ANO4, ANTKMT, APLNR, APOB, ARK2N, ARR3, ASB10, ASB15, ATG12,
ATOH8, ATP13A5, ATXN2, AURKA, B4GALNT1, BHLHA15, BMX, C15orf62, C17orf113, C1QTNF9B, C7orf57, CASP4, CASQ1, CATIP, CCDC27, CCL26, CCR4, CD99, CDH13, CDK5R2, CDRT15, CEACAM8, CEP152, CFAP65, CGB7,
CHD1, CLDN14, CLIC5, CNTLN, CNTN6, CRTAM, CSDC2, CYS1, DAAM1, DCAF15, DMTN, DOK7, DRD3, EDA, EFCAB9, EHF, EIF2S3B, ENOX2, EPHA5, EPOP, ERAP2, ERMN, ERVW-1, ESPNL, ESX1,
EXOC3L4, FAM153A, FAM209A, FCER1G, FGF12, FGFR4, FKBP14, FLOT1, FNTB, FOXK2, FSD1L, FSHR, GATA2, GBP6, GJA9, GJC1, GNG13, GPAT2, GPAT4, GPATCH2L, GPR179, GPR35, GRAP, GRIN1, GRIP1,
GRP, GSTK1, GUCY1A1, GYPB, GYS2, H3-5, HAO2, HARBI1, HMGCS2, HOATZ, HRG, HSD11B1, HSD3B7, IBSP, IDH3G, IER3IP1, IFI6, IFIT2, IL12A, IL25, IL3RA, IL6, IRX4, IZUMO3, KCNIP3,
KCNJ1, KCNK13, KCNN1, KCNN4, KCNT1, KCTD7, KRAS, KSR2, L1TD1, LEMD2, LRIT3, LRRC74B, LSMEM1, MAGEC3, MAP3K20, MAPK12, MAPK3, MARVELD1, MBOAT4, MEIS1, MFAP5, MLIP, MS4A4E, MS4A5, MSMP,
MTMR11, MYEOV, MYL6B, MYOF, NAT2, NFILZ, NGB, NHSL3, NLRP6, NLRP8, NOTCH2NLB, NPBWR1, NPL, NPRL3, NR2F1, NXPE1, OOSP3, OR13A1, PABPC1L2B, PAX3, PCDHGB2, PCDHGB3, PENK, PHYHD1, PIGZ,
PIK3C2G, PLEKHH3, PMPCA, PNLIPRP1, PNMA5, POF1B, POLDIP3, POM121C, PPM1E, PPP1R3A, PRKG1, PRSS21, PRSS48, PSMD10, PTGIR, PTPDC1, RAB21, RERGL, RIMBP3, RIMBP3C, RLN3, RNASE6, RSAD2, SCGB1A1, SCGN,
SCNN1G, SEPTIN3, SERPIND1, SH3GL3, SH3TC1, SIRPG, SKOR1, SLC11A1, SLC22A10, SLC22A16, SLC30A4, SLC5A1, SLC5A8, SLC7A9, SLX1A, SLX1B, SMIM41, SMLR1, SOCS1, SOST, SOX15, SP5, SPDYE11, SPEGNB, SPINK13,
SQOR, SRGAP3, SSBP4, STPG3, SUGP1, SYMPK, SYT15, TAFA1, TAS2R13, TAS2R3, TAS2R46, TCAF2, TEX12, TEX55, TF, TFAP2D, TIGD2, TLK1, TMEM156, TMEM258, TMEM271, TMPRSS15, TNFRSF9, TNFSF15, TRIM50,
TRIM60, TSLIG2, TSPAN14, VIT, YWHAH, ZBED6, ZGLP1, ZNF286A, ZNF436, ZNF483, ZNF519, ZNF705D, ZNF76
